Set: CPC006 SW620 6H-zileuton-160.0
Species: Homo sapiens
Database: Enrichr library LINCS L1000 Chem Pert
Set type: genes differentially expressed after treatment with a drug or compound
Resource: https://clue.io/

Up-regulated or higher (77):
- PTMA (prothymosin alpha)
- ITGB5 (integrin subunit beta 5)
- FGFR3 (fibroblast growth factor receptor 3)
- ATP6V0E1 (ATPase H+ transporting V0 subunit e1)
- GINS3 (GINS complex subunit 3)
- CCNC (cyclin C)
- ABI2 (abl interactor 2)
- KCNJ12 (potassium inwardly rectifying channel subfamily J member 12)
- SOX11 (SRY-box transcription factor 11)
- PMAIP1 (phorbol-12-myristate-13-acetate-induced protein 1)
- HUS1 (HUS1 checkpoint clamp component)
- IPO9 (importin 9)
- MTMR7 (myotubularin related protein 7)
- CFAP298 (cilia and flagella associated protein 298)
- CEP76 (centrosomal protein 76)
- COPE (coat protein complex I subunit epsilon)
- PKLR (pyruvate kinase L/R)
- LILRB3 (leukocyte immunoglobulin like receptor B3)
- IGF1R (insulin like growth factor 1 receptor)
- ABHD6 (abhydrolase domain containing 6, acylglycerol lipase)
- WSB2 (WD repeat and SOCS box containing 2)
- ASB4 (ankyrin repeat and SOCS box containing 4)
- CHML (CHM like Rab escort protein)
- MT1G (metallothionein 1G)
- HTR5A (5-hydroxytryptamine receptor 5A)
- CNMD (chondromodulin)
- FBXO24 (F-box protein 24)
- WSB1 (WD repeat and SOCS box containing 1)
- NBR1 (NBR1 autophagy cargo receptor)
- DCAF11 (DDB1 and CUL4 associated factor 11)
- MAP2K2 (mitogen-activated protein kinase kinase 2)
- RPA1 (replication protein A1)
- CDH3 (cadherin 3)
- MEIS3P1 (Meis homeobox 3 pseudogene 1)
- IL16 (interleukin 16)
- AURKA (aurora kinase A)
- STK38 (serine/threonine kinase 38)
- TCEAL4 (transcription elongation factor A like 4)
- HBB (hemoglobin subunit beta)
- OSGIN1 (oxidative stress induced growth inhibitor 1)
- HLF (HLF transcription factor, PAR bZIP family member)
- ARPC2 (actin related protein 2/3 complex subunit 2)
- CPD (carboxypeptidase D)
- PCNA (proliferating cell nuclear antigen)
- APEH (acylaminoacyl-peptide hydrolase)
- AKAP9 (A-kinase anchoring protein 9)
- INHBE (inhibin subunit beta E)
- CXCR4 (C-X-C motif chemokine receptor 4)
- ACTB (actin beta)
- PATJ (PATJ crumbs cell polarity complex component)
- AHSA1 (activator of HSP90 ATPase activity 1)
- ADA (adenosine deaminase)
- WNT7A (Wnt family member 7A)
- TMEM267 (transmembrane protein 267)
- FRMPD1 (FERM and PDZ domain containing 1)
- IL21R (interleukin 21 receptor)
- NCR3 (natural cytotoxicity triggering receptor 3)
- NCK1 (NCK adaptor protein 1)
- BCAR3 (BCAR3 adaptor protein, NSP family member)
- NPHS1 (NPHS1 adhesion molecule, nephrin)
- ARID4B (AT-rich interaction domain 4B)
- ANKRD12 (ankyrin repeat domain 12)
- PRPF4 (pre-mRNA splicing tri-snRNP complex factor PRPF4)
- HLTF (helicase like transcription factor)
- REEP4 (receptor accessory protein 4)
- FCGR2C (Fc gamma receptor IIc (gene/pseudogene))
- DDX23 (DEAD-box helicase 23)
- HNRNPA3 (heterogeneous nuclear ribonucleoprotein A3)
- WASHC3 (WASH complex subunit 3)
- NPEPL1 (aminopeptidase like 1)
- COPZ1 (coat protein complex I subunit zeta 1)
- ASPN (asporin)
- XK (X-linked Kx blood group antigen, Kell and VPS13A binding protein)
- UBR7 (ubiquitin protein ligase E3 component n-recognin 7)
- ACAA2 (acetyl-CoA acyltransferase 2)
- RREB1 (ras responsive element binding protein 1)
- ITCH (itchy E3 ubiquitin protein ligase)

Down-regulated or lower (32):
- AAGAB (alpha and gamma adaptin binding protein)
- ADCK2 (aarF domain containing kinase 2)
- ADGRE5 (adhesion G protein-coupled receptor E5)
- AKR1C1 (aldo-keto reductase family 1 member C1)
- APBB2 (amyloid beta precursor protein binding family B member 2)
- ATF5 (activating transcription factor 5)
- ATP2A3 (ATPase sarcoplasmic/endoplasmic reticulum Ca2+ transporting 3)
- BMP3 (bone morphogenetic protein 3)
- C1orf56 (chromosome 1 open reading frame 56)
- CBX8 (chromobox 8)
- CCL5 (C-C motif chemokine ligand 5)
- CNOT6 (CCR4-NOT transcription complex subunit 6)
- CRCT1 (cysteine rich C-terminal 1)
- CYP2A7P1 (cytochrome P450 family 2 subfamily A member 7 pseudogene 1)
- DENR (density regulated re-initiation and release factor)
- DHRS2 (dehydrogenase/reductase 2)
- DRD1 (dopamine receptor D1)
- EAF2 (ELL associated factor 2)
- EHMT1 (euchromatic histone lysine methyltransferase 1)
- ERLIN1 (ER lipid raft associated 1)
- FUBP1 (far upstream element binding protein 1)
- HEG1 (heart development protein with EGF like domains 1)
- IL1R1 (interleukin 1 receptor type 1)
- KIAA0319L (KIAA0319 like)
- KNOP1 (lysine rich nucleolar protein 1)
- NIBAN1 (niban apoptosis regulator 1)
- NPR2 (natriuretic peptide receptor 2)
- NTRK2 (neurotrophic receptor tyrosine kinase 2)
- PRDX6 (peroxiredoxin 6)
- PTPRC (protein tyrosine phosphatase receptor type C)
- SEC63 (SEC63 protein translocation regulator)
- VIPAS39 (VPS33B interacting protein, apical-basolateral polarity regulator, spe-39 homolog)
